Organism: Homo sapiens
Source: DSigDB
Evidence: expression signature from Connectivity Map microarrays

Up in HL60 cells (2):
ABCA1, DUSP5

Up in MCF7 cells (3):
HMOX1 ATF3 SLC7A11

Down in PC3 cells (2):
- CYP1B1 (cytochrome P450 family 1 subfamily B member 1)
- LINC00273 (long independently transcribed non-coding RNA 273)

Up in PC3 cells (1):
HMOX1

Compound: ethoxyquin
